Organism: Homo sapiens
Source: ChEA3 benchmark signatures
Content: genes that go up after a single transcription factor is knocked out, knocked down or overexpressed (GEO study)

Genes (281):
IARS1, TPM4, HSPA9, SLC1A5, PRELID1, ATP1A1, RPS2, SLC3A2, HDGF, GNAS, RPS3A, RPS7, NFE2L3, OAZ1, SARS2, HMGB1, RPL13A, LAMB3, MT-ND4, SYNE1, ITGA3, MTRNR2L8, RPS5, EHD1, TPM1,
CCND1, RPL6, PSAT1, SAA2, LARS1, RPS16, SHMT2, CDKN2A, EIF2S2, DRAP1, GAS6, GARS1, MYL6, HNRNPA1, CFL1, PCBP1, MTHFD2, SAA1, UCP2, MEST, MYO10, TMSB10, TLN1, RPL5, RPS8,
UBC, TUBA1B, NDST1, CHCHD2, MME, ABCF2, MTRNR2L1, ATP5MF, ANKRD1, HSPG2, VDAC1, EPAS1, DBN1, HMGA1, RPS19, KCTD20, GJA1, PEA15, CAPZB, RPL18A, EPRS1, RPL30, UGCG, CORO1B, SATB2,
RPL21, RAB31, DDAH1, RPS15, RPLP1, PFN1, HSP90AA1, SHC1, RPS6, NEDD4L, PLCB4, SLC7A5, RPL37A, SERPINH1, EEF1G, SLC25A6, CAV1, CCT7, ICAM1, CALD1, RPL17, RPS10, NXN, RPS14, ZYX,
ANP32A, RPL8, APP, RPS17, LGALS1, COPS6, TPM2, RPS23, RPL36, GAPDH, HMGCS1, CDV3, UQCRH, RPL9, RPL3, WDR1, PRKDC, YWHAG, AARS1, KRT18, RPS4X, RPS11, FLNA, SSBP1, ACTB,
RPL37, DDIT4, MORF4L2, GTF2I, PDLIM7, IRAK1, SLC4A2, S100A11, PPIF, L1CAM, MT-ND6, RPS24, ARHGEF2, CSRP1, ADAM19, PABPC1, CAP1, EIF4B, RPS15A, SQSTM1, EIF3CL, ENO1, DHCR24, CYP51A1, MT-CO2,
FTL, S100A10, SREBF2, LSS, SLC22A5, UBA52, PKM, EHD2, NUP205, EEF1A1, MYH9, EEF1D, FDPS, CTNNA1, BAZ1B, MTRNR2L6, MKNK2, YARS1, RPL15, NFE2L1, NIBAN2, RTN4, CAPN2, RPSA, RPS27A,
RPL7A, ADAM15, ERAP2, CALU, HSPA8, YWHAZ, NPPB, RPL12, EIF4H, RPS20, MDH2, IL32, RPS18, ALDOA, ASNS, PSMB4, TUBA1A, CARS1, MTRNR2L12, PHGDH, INSIG1, EIF4A1, TAGLN, TENM1, FADS2,
ALCAM, YBX1, MTPN, RPLP2, CLIC4, SND1, RPL11, PTMS, LDHB, EEF2, RPL27A, PGAM4, RPS27, FTH1, NARS1, PSMC2, CNN2, TARS1, TPM3, ACTR3, ARPC1B, EIF4G1, MYL9, HINT1, DYNC1H1,
MT-ND5, ZNF185, CCN1, FDFT1, RPL7, FN1, TCOF1, DCTN1, RPLP0, CLIC1, ACTN1, GHITM, MAP1B, CCN2, MARS1, SREBF1, SMYD3, RPL41, RRBP1, MAMDC2, H2AZ1, ATF4, ACTG1, ATP5F1B, RPS21,
RCN1, RPS2P5, KISS1, ANXA11, TXN, DHCR7, RACK1, HSPB1, FLNC, KRT8, RPL28, RHOC, RPL18, GNB2, TIMP3, PGK1, PLEC, AGRN, HSPA5, TMSB4X, VCL, APLP2, RPL31, COTL1, SLC20A1,
RPS3, ARPC1A, SET, RPL35, ANXA6, TRIP6

Experiment: SATB2 OE BEAS2B HUMAN GSE75652 RNASEQ UP
